# CPC013 HCC515 6H-BRD-K18163752-10.0

Organism: Homo sapiens
Source: Enrichr library LINCS L1000 Chem Pert
Set type: genes differentially expressed after treatment with a drug or compound
Resource: https://clue.io/

Up-regulated or higher (61):
- ABCC6 (ATP binding cassette subfamily C member 6)
- ADCY2 (adenylate cyclase 2)
- ADRA1A (adrenoceptor alpha 1A)
- ALDH18A1 (aldehyde dehydrogenase 18 family member A1)
- ALDH6A1 (aldehyde dehydrogenase 6 family member A1)
- ALDOB (aldolase, fructose-bisphosphate B)
- ALX3 (ALX homeobox 3)
- AMZ2 (archaelysin family metallopeptidase 2)
- ANKRD12 (ankyrin repeat domain 12)
- ARHGAP25 (Rho GTPase activating protein 25)
- ARMH3 (armadillo like helical domain containing 3)
- ATP9A (ATPase phospholipid transporting 9A)
- AURKA (aurora kinase A)
- B3GALT1 (beta-1,3-galactosyltransferase 1)
- B4GALT3 (beta-1,4-galactosyltransferase 3)
- BEND5 (BEN domain containing 5)
- BNC2 (basonuclin zinc finger protein 2)
- BSPRY (B-box and SPRY domain containing)
- BTBD7 (BTB domain containing 7)
- CASKIN2 (CASK interacting protein 2)
- CASP10 (caspase 10)
- CD81 (CD81 molecule)
- CD84 (CD84 molecule)
- CDHR1 (cadherin related family member 1)
- CEACAM1 (CEA cell adhesion molecule 1)
- CEP97 (centrosomal protein 97)
- CIB2 (calcium and integrin binding family member 2)
- CLN3 (CLN3 lysosomal/endosomal transmembrane protein, battenin)
- DDX19A (DEAD-box helicase 19A)
- DICER1 (dicer 1, ribonuclease III)
- DNAJC9 (DnaJ heat shock protein family (Hsp40) member C9)
- DNAL4 (dynein axonemal light chain 4)
- EML3 (EMAP like 3)
- EP300 (EP300 lysine acetyltransferase)
- EPS8 (EGFR pathway substrate 8, signaling adaptor)
- ERGIC3 (ERGIC and golgi 3)
- ERLIN1 (ER lipid raft associated 1)
- FZD7 (frizzled class receptor 7)
- GAPDH (glyceraldehyde-3-phosphate dehydrogenase)
- GCAT (glycine C-acetyltransferase)
- GHRHR (growth hormone releasing hormone receptor)
- GOLGB1 (golgin B1)
- GPATCH8 (G-patch domain containing 8)
- HADHB (hydroxyacyl-CoA dehydrogenase trifunctional multienzyme complex subunit beta)
- HESX1 (HESX homeobox 1)
- HLA-DPA1 (major histocompatibility complex, class II, DP alpha 1)
- HSP90B1 (heat shock protein 90 beta family member 1)
- HSPH1 (heat shock protein family H (Hsp110) member 1)
- IGHM (immunoglobulin heavy constant mu)
- LYRM1 (LYR motif containing 1)
- MELK (maternal embryonic leucine zipper kinase)
- NPBWR2 (neuropeptides B and W receptor 2)
- NPDC1 (neural proliferation, differentiation and control 1)
- NXT1 (nuclear transport factor 2 like export factor 1)
- PMP22 (peripheral myelin protein 22)
- PTK2B (protein tyrosine kinase 2 beta)
- RARB (retinoic acid receptor beta)
- TMEM258 (transmembrane protein 258)
- ZNF586 (zinc finger protein 586)
- ZNF821 (zinc finger protein 821)
- ZNF862 (zinc finger protein 862)

Down-regulated or lower (48):
JAG2, ACOX1, LSM14A, FBXO9, NPTN, MARS1, CDC14B, CXCR5, PCBD1, BNIP3, ITCH, GAPDH, HUS1, ARMH3, TGFB1, KLHL26, PPID, PPP1R14B, TMEM230, PTPRB, RASGRF1, BEX4, MSX1, LMO4, GATA2,
TOX, PIGF, BHMT2, LPAR2, TNS1, GM2A, ICAM1, NOX4, DTNA, PMS2P5, RELB, TES, APMAP, TMED5, IGHM, CDT1, INPP5K, COPS7B, CD163, SHTN1, NOS2, CALU, TLE6
